Organism: Homo sapiens
Source: Enrichr library LINCS L1000 Chem Pert
Set type: genes differentially expressed after treatment with a drug or compound
Resource: https://clue.io/

Up-regulated or higher (49):
A2M, BHLHE41, C8orf33, CASP1, CHAC1, CHERP, CSTA, CYP4B1, DAAM2, DHCR24, DNTTIP2, ENPP2, ETS2, FAM107A, FOLR1, GCLC, GPM6B, GUCY1A1, GUCY1B1, HMOX1, HSPA6, HSPB8, IGF1, IL6R, JAG1,
LAPTM4B, LDB2, MAFB, MFAP4, MME, MSMO1, NEFL, NSG1, PCSK6, PI3, POLR1C, PRKCQ, RCBTB2, RSL1D1, RUNX3, SCG5, SOX4, SPON1, SQLE, TPST2, TSPAN7, WT1, XIST, ZNF426

Down-regulated or lower (69):
ADRB2, AHNAK, AK1, ANP32E, APOBEC3B, ARHGEF12, ASPM, BNIP3, BUB1, CAST, CCNA2, CCNB2, CD58, CDC20, CDC25B, CDCA3, CEACAM6, CENPA, CENPF, CEP55, CKAP4, COMMD3, CYBA, DKK1, DLGAP5,
DNMBP, ERBB2, FZD7, G3BP1, GLRX, GMDS, H2AX, H2AZ2, H4C3, HMGB2, IGHM, ISG15, JADE2, JCHAIN, KIF20A, LMNB1, MCM3, MYO6, NEK2, NEK7, NRP1, OAS1, PCNA, PHLDA1, PLK1,
PPP3CA, PRC1, PTTG1, RASA1, RHOBTB3, SFRP1, SLC16A3, SLC26A2, SMC4, SPP1, TCN1, TMPO, TOP2A, TSPYL5, TUBB4B, VOPP1, WWTR1, ZBTB38, ZNF638

Set: LJP006 MDAMB231 24H-AZD-5438-3.33
